CRCGN017_MCF10A.TP53.M_24H:N19
Homo sapiens, Harmonizome dataset Carcinogenome Chemical Perturbation Carcinogenicity Signatures

trisodium 5-oxo-1-(4-sulfonatophenyl)-4-[(e)-(4-sulfonatophenyl)diazenyl]-2,5-dihydro-1h-pyrazole-3-carboxylate 100.87 um perturbation at 24 h in MCF10A.TP53.M (Carcinogenome)

Set type: small molecule perturbation
Association: gene-small molecule perturbation associations by differential expression of gene following small molecule perturbation
Measurement: gene expression by L1000 assay

Increased expression (13):
ABHD6, ST3GAL5, ADAM10, PPARG, PAF1, ACAA1, NUP133, SPDEF, PPP2R5E, HBA1, SH3BP5, RIC8A, DHRS2

Decreased expression (5):
- SCYL3 (SCY1 like pseudokinase 3)
- KRT14 (keratin 14)
- OXA1L (OXA1L mitochondrial inner membrane insertase)
- DCK (deoxycytidine kinase)
- MLEC (malectin)
